Organism: Homo sapiens
Source: Enrichr library Table Mining of CRISPR Studies
Set type: hits from tables of published CRISPR screens

Genes (13):
CDK5, CDX2, CRY2, FOXC2, INHA, LHX4, NCOA6, NFKB1, OVOL2, PITX2, RARA, STEAP3, TBX1

Set: Dmr clusters functional genes involved, PMC5707087 (Table2)
Study: PMC5707087
